Organism: Homo sapiens
Source: Harmonizome dataset LINCS L1000 CMAP Chemical Perturbation Consensus Signatures
Set type: small molecule perturbation
Association: gene-small molecule associations by differential expression of gene following small molecule perturbation
Measurement: gene expression by L1000 assay

Increased expression (8):
COQ8A, PKP2, APBB2, SNAP25, MYOZ3, FXYD1, GOLT1B, RPIA

Decreased expression (7):
PRKCH, MAMLD1, E2F2, GATA3, GPR52, SMARCA1, ZNF276

Gene set: BRD-K07142677
